Organism: Rattus norvegicus
Source: Enrichr library TG GATES 2020
Set type: genes differentially expressed in rat or human cells and tissues after a compound
Resource: https://toxico.nibiohn.go.jp/english/

Genes (102):
- Sulf2 (sulfatase 2)
- Alas2 (5'-aminolevulinate synthase 2)
- Lrtm2 (leucine rich repeat transmembrane protein 2)
- Eva1a (eva-1 homolog A, regulator of programmed cell death)
- RT1-Ba (RT1 class II, locus Ba)
- Gclc (glutamate-cysteine ligase, catalytic subunit)
- Selenos (selenoprotein S)
- Nherf1 (NHERF family PDZ scaffold protein 1)
- Lrrn3 (leucine rich repeat neuronal 3)
- Itpr1 (inositol 1,4,5-trisphosphate receptor, type 1)
- Phlda3 (pleckstrin homology-like domain, family A, member 3)
- Nmd3 (NMD3 ribosome export adaptor)
- Elapor1 (endosome-lysosome associated apoptosis and autophagy regulator 1)
- Pmepa1 (prostate transmembrane protein, androgen induced 1)
- Gnat1 (G protein subunit alpha transducin 1)
- Ankrd37 (ankyrin repeat domain 37)
- Eprs1 (glutamyl-prolyl-tRNA synthetase 1)
- Nampt (nicotinamide phosphoribosyltransferase)
- Tsc22d1 (TSC22 domain family, member 1)
- Cth (cystathionine gamma-lyase)
- Gclm (glutamate cysteine ligase, modifier subunit)
- LOC102554026 (uncharacterized LOC102554026)
- Coq8a (coenzyme Q8A)
- Enpp5 (ectonucleotide pyrophosphatase/phosphodiesterase family member 5)
- Fgf1 (fibroblast growth factor 1)
- Rad17 (RAD17 checkpoint clamp loader component)
- Pcp4l1 (Purkinje cell protein 4-like 1)
- Sync (syncoilin, intermediate filament protein)
- Myorg (myogenesis regulating glycosidase)
- LOC102550824
- Adh4 (alcohol dehydrogenase 4 (class II), pi polypeptide)
- Polr1f (RNA polymerase I subunit F)
- Slc13a4 (solute carrier family 13 member 4)
- Mapk14 (mitogen activated protein kinase 14)
- Cryl1 (crystallin, lambda 1)
- Swsap1 (SWIM-type zinc finger 7 associated protein 1)
- Irak3 (interleukin-1 receptor-associated kinase 3)
- Eef2k (eukaryotic elongation factor-2 kinase)
- Nfil3 (nuclear factor, interleukin 3 regulated)
- Arhgef3 (Rho guanine nucleotide exchange factor 3)
- Acvr1 (activin A receptor type 1)
- Hmox1 (heme oxygenase 1)
- Fam151b (family with sequence similarity 151, member B)
- Eif1a (eukaryotic translation initiation factor 1A)
- Cipc (CLOCK-interacting pacemaker)
- Sgms1 (sphingomyelin synthase 1)
- Tom1l2 (target of myb1 like 2 membrane trafficking protein)
- Foxn3 (forkhead box N3)
- Il1r1 (interleukin 1 receptor type 1)
- Alg2 (ALG2, alpha-1,3/1,6-mannosyltransferase)
- Il6st (interleukin 6 cytokine family signal transducer)
- Fchsd2 (FCH and double SH3 domains 2)
- Tnfrsf21 (TNF receptor superfamily member 21)
- Arhgap24 (Rho GTPase activating protein 24)
- Grtp1 (growth hormone regulated TBC protein 1)
- Nol8 (nucleolar protein 8)
- Fabp5 (fatty acid binding protein 5)
- P2ry1 (purinergic receptor P2Y1)
- Ptprj (protein tyrosine phosphatase, receptor type, J)
- Mybl1 (MYB proto-oncogene like 1)
- Trib3 (tribbles pseudokinase 3)
- C19h1orf198 (similar to human chromosome 1 open reading frame 198)
- Ccnd1 (cyclin D1)
- Snx11 (sorting nexin 11)
- LOC100912167 (uncharacterized LOC100912167)
- Mgll (monoglyceride lipase)
- ZNF436
- Aqp8 (aquaporin 8)
- Pdk2 (pyruvate dehydrogenase kinase 2)
- Fga (fibrinogen alpha chain)
- Mbnl2 (muscleblind-like splicing regulator 2)
- Acp5 (acid phosphatase 5, tartrate resistant)
- Cyp2u1 (cytochrome P450, family 2, subfamily u, polypeptide 1)
- Insig2 (insulin induced gene 2)
- Slc25a48 (solute carrier family 25, member 48)
- Tuba4a (tubulin, alpha 4A)
- Bcl6b (BCL6B, transcription repressor)
- Marveld1 (MARVEL domain containing 1)
- Csrp2 (cysteine and glycine-rich protein 2)
- C5h1orf210 (similar to human chromosome 1 open reading frame 210)
- Cpne8 (copine 8)
- RGD1559600 (RGD1559600)
- Slc38a2 (solute carrier family 38, member 2)
- Znrf1 (zinc and ring finger 1)
- Cxcl1 (C-X-C motif chemokine ligand 1)
- LOC134484068 (testis-specific gene A8 protein-like)
- Ablim3 (actin binding LIM protein family, member 3)
- Hycc2 (hyccin PI4KA lipid kinase complex subunit 2)
- Pdia5 (protein disulfide isomerase family A, member 5)
- Nr1i3 (nuclear receptor subfamily 1, group I, member 3)
- Stat3 (signal transducer and activator of transcription 3)
- Bmf (Bcl2 modifying factor)
- Onecut1 (one cut homeobox 1)
- Pxylp1 (2-phosphoxylose phosphatase 1)
- Scly (selenocysteine lyase)
- Mt2 (metallothionein 2)
- Rhbdf1 (rhomboid 5 homolog 1)
- Junb (JunB proto-oncogene, AP-1 transcription factor subunit)
- Ppil4 (peptidylprolyl isomerase like 4)
- Akr1c8 (aldo-keto reductase family 1 member C8)
- Socs3 (suppressor of cytokine signaling 3)
- St3gal1 (ST3 beta-galactoside alpha-2,3-sialyltransferase 1)

Set: 9hr allopurinol
